Organism: Homo sapiens
Source: Enrichr library LINCS L1000 Chem Pert
Set type: genes differentially expressed after treatment with a drug or compound
Resource: https://clue.io/

Up-regulated or higher (51):
- ADH5 (alcohol dehydrogenase 5 (class III), chi polypeptide)
- ADRA2B (adrenoceptor alpha 2B)
- APOBEC3A (apolipoprotein B mRNA editing enzyme catalytic subunit 3A)
- APOBEC3B (apolipoprotein B mRNA editing enzyme catalytic subunit 3B)
- ARID5B (AT-rich interaction domain 5B)
- ASB4 (ankyrin repeat and SOCS box containing 4)
- ATF4 (activating transcription factor 4)
- ATP6V0E1 (ATPase H+ transporting V0 subunit e1)
- CADM4 (cell adhesion molecule 4)
- CASP6 (caspase 6)
- CCL18 (C-C motif chemokine ligand 18)
- CDC42BPA (CDC42 binding protein kinase alpha)
- CR2 (complement C3d receptor 2)
- CSGALNACT2 (chondroitin sulfate N-acetylgalactosaminyltransferase 2)
- CUL5 (cullin 5)
- CYP1A2 (cytochrome P450 family 1 subfamily A member 2)
- DRAP1 (DR1 associated protein 1)
- ELAVL4 (ELAV like RNA binding protein 4)
- FEV (FEV transcription factor, ETS family member)
- FRZB (frizzled related protein)
- HNRNPDL (heterogeneous nuclear ribonucleoprotein D like)
- ITFG2 (integrin alpha FG-GAP repeat containing 2)
- KAZN (kazrin, periplakin interacting protein)
- KIRREL1 (kirre like nephrin family adhesion molecule 1)
- LDB3 (LIM domain binding 3)
- LHFPL6 (LHFPL tetraspan subfamily member 6)
- MLLT11 (MLLT11 transcription factor 7 cofactor)
- MRPL15 (mitochondrial ribosomal protein L15)
- MUSK (muscle associated receptor tyrosine kinase)
- MYO10 (myosin X)
- NIBAN1 (niban apoptosis regulator 1)
- NTRK2 (neurotrophic receptor tyrosine kinase 2)
- ODR4 (odr-4 GPCR localization factor homolog)
- OR10J1 (olfactory receptor family 10 subfamily J member 1)
- OR1D2 (olfactory receptor family 1 subfamily D member 2)
- P4HA2 (prolyl 4-hydroxylase subunit alpha 2)
- PLS1 (plastin 1)
- PREPL (prolyl endopeptidase like)
- PROM1 (prominin 1)
- PTGER4 (prostaglandin E receptor 4)
- RAD50 (RAD50 double strand break repair protein)
- RRN3 (RNA polymerase I transcription factor RRN3)
- TIPARP (TCDD inducible poly(ADP-ribose) polymerase)
- TJP1 (tight junction protein 1)
- TRIM13 (tripartite motif containing 13)
- ZNF451 (zinc finger protein 451)
- ZNF783 (zinc finger protein 783)
- ZNF79 (zinc finger protein 79)
- ZNHIT2 (zinc finger HIT-type containing 2)
- ZNHIT3 (zinc finger HIT-type containing 3)
- ZNHIT6 (zinc finger HIT-type containing 6)

Down-regulated or lower (62):
CREB1 ISG20 CARMIL1 NPC1 C6orf62 DNPH1 NTRK2 TIMELESS P2RY14 FTSJ1 MAN2B1 SH3BP5 AP3S2 LINC00574 EIF4B EPB41L1 C1QB ATG4A CCKAR TAX1BP1 AAK1 ATP5F1D ADD3 CCDC81 IPO9
CRBN MVB12B CLINT1 BCLAF1 ANGEL2 ARHGAP26 PROS1 CUL9 NPM1 ABCA6 ZNF821 C1QA CYP3A43 TANC2 NR3C1 CETN1 LAPTM4A STX1A KNOP1 KIR3DL1 CMAS ABCA5 IFNA2 GAS8-AS1 KATNA1
MPP3 GMPPA CPNE6 ASAP2 RAD9A NRG1 CD55 CDKN2D DECR2 DNTTIP2 BTBD3 DPY19L2P2

Set: CPC015 A549 24H-labetalol hydrochloride-10.0
